Organism: Homo sapiens
Source: Enrichr library RummaGEO DrugPerturbations 2025 (part 1 of 2)
Set type: genes differentially expressed after treatment with a drug or compound
Resource: https://rummageo.com/

Up-regulated or higher (1478):
ABCA1, ABCA5, ABCA7, ABHD4, ABHD8, ACADS, ACAP1, ACD, ACKR4, ACP2, ACP3, ACSL4, ACSS2, ACTG1, ACTR1A, ACVR1, ADA2, ADAMTS1, ADAMTS5, ADAMTSL4, ADAP1, ADD1, ADD3, ADGRE5, ADIPOR1,
ADRB1, AGO4, AGPAT1, AHNAK2, AHR, AIDA, AKIRIN1, AKIRIN2, ALDH3B1, ALDH9A1, ALDOC, ALKBH6, ALOX5AP, ALPK1, AMN1, AMY2B, ANKDD1A, ANKRD13D, ANLN, ANO8, ANPEP, ANXA1, ANXA11, ANXA2, ANXA4,
ANXA5, AOAH, AP1G2, AP1S1, AP1S2, AP2A1, AP2S1, AP5Z1, APBB1IP, APBB3, APH1B, APOBEC3B, APOBEC3C, APOBEC3G, APOBR, APOC2, APOE, APOL1, ARF1, ARF4, ARHGAP25, ARHGAP27, ARHGAP30, ARHGAP9, ARHGDIA,
ARHGDIB, ARHGEF25, ARHGEF3, ARID5B, ARL6IP5, ARL6IP6, ARL8A, ARLN, ARMC5, ARPC1A, ARPC2, ARPC3, ARPC5, ARRB2, ARRDC3, ARTN, ASAH1, ASGR1, ASPH, ATF3, ATF6B, ATF7, ATG14, ATG16L2, ATL1,
ATL3, ATOSB, ATP2B1, ATP5PD, ATP6AP1, ATP6AP2, ATP6V0C, ATP6V0D1, ATP6V0E1, ATP6V1D, ATP6V1E1, ATP6V1F, ATP6V1G1, ATP6V1H, ATP8B3, ATXN1, AZU1, B2M, B3GALT4, B3GNT5, BABAM2, BASP1, BBC3, BBLN, BCKDK,
BCL11A, BCL11B, BCL2L12, BCL3, BCL6, BCL7B, BEST1, BHLHE40, BIN2, BKGD, BMF, BNIP2, BNIP3, BNIP3L, BSG, BTG1, BTG2, BTN3A3, BUD31, BZW1, C16orf54, C1D, C1orf162, C3orf62, C3orf80,
C5AR1, C6orf120, C6orf47, C6orf62, CA2, CA9, CACNA2D4, CACNB1, CALCOCO1, CALHM2, CALM1, CALM3, CAPN1, CAPN2, CAPNS1, CAPZA1, CAPZB, CARD19, CARHSP1, CASP10, CASP4, CASP8, CATSPER1, CC2D1B, CCDC159,
CCDC28A, CCDC82, CCDC88B, CCL3, CCL3L1, CCM2, CCNB2, CCND3, CCNDBP1, CCNG2, CCNL1, CCR1, CD109, CD164, CD180, CD1D, CD300A, CD300C, CD37, CD44, CD46, CD47, CD53, CD63, CD68,
CD70, CD82, CD84, CD86, CD93, CD99, CDC25B, CDC42EP3, CDC42EP4, CDK16, CDK19, CDKN1B, CDKN2B, CDKN2C, CDKN2D, CDKN3, CDPF1, CDS2, CEP20, CEP55, CERCAM, CERS4, CES1, CFAP58, CFL2,
CFP, CHFR, CHMP1B, CHMP5, CHORDC1, CILK1, CIRSR, CITED2, CLCF1, CLDND1, CLEC2D, CLIC1, CLIP2, CLSTN3, CLTA, CMAS, CMTM3, CMTM6, CNIH3, CNN2, CNPY3, CNRIP1, CNTROB, COG6, COL9A2,
COLEC11, COLEC12, COMMD3, COMMD4, COMMD6, COMMD9, COPG1, CORO1B, CORO1C, COX6B2, CPEB2, CPEB3, CPNE2, CPNE3, CPNE8, CPPED1, CPQ, CRAT, CREB3L1, CREB3L3, CREBRF, CREG1, CRTC2, CRYL1, CSF1R,
CSF3R, CSNK1D, CSNK2B, CSRNP1, CSRP1, CST3, CTBS, CTDSP1, CTNNA1, CTNNB1, CTNNBIP1, CTSA, CTSB, CTSD, CTSF, CTSK, CTSL, CTSO, CTSS, CTSZ, CUEDC1, CXCL2, CXCL8, CXCR2, CXCR4,
CYB5R3, CYBA, CYBC1, CYBRD1, CYP1B1, CYP27A1, CYP4F12, CYP51A1, CYSLTR1, CYTH1, CYTH4, CYTIP, DAPP1, DAZAP2, DBI, DBNDD2, DBNL, DCAF6, DCPH1, DCTN6, DDA1, DDB2, DDIT3, DDR1, DDX39B,
DDX5, DDX60L, DEDD, DENND10, DENND1C, DENND4B, DENND4C, DENND5A, DGKZ, DHRS7, DHX58, DMAP1, DNAAF9, DNAJB11, DNAJB4, DNAJC4, DNASE1L1, DNASE2, DPEP2, DPYSL2, DRAM1, DUSP10, DUSP12, DUSP2, DUSP22,
DUSP6, DYNLRB1, DYNLT1, ECH1, ECI2, ECM1, EDEM2, EDF1, EDNRB, EFEMP2, EGFL7, EGLN1, EGR1, EGR2, EGR3, EGR4, EHBP1L1, EHD2, EID1, EIF1, EIF5A2, ELANE, ELF2, ELF4, ELMO1,
ELOVL1, EMB, EMP3, ENO1, ENO2, EPAS1, EPB41L1, EPB41L3, EPN1, ERC2, ERCC5, EREG, ERG28, ERGIC3, ERLEC1, ERMP1, ERO1A, ERP44, ETFB, ETS2, EVI2A, EVI2B, EXD1, F11R, FAAP100,
FABP4, FABP5, FAM111A, FAM114A1, FAM117A, FAM13A, FAM174A, FAM177A1, FAM222B, FAM234A, FAM43A, FAM53C, FAM8A1, FASN, FBP1, FBXL12, FBXL5, FBXO28, FCAR, FCER2, FCGRT, FERMT3, FES, FGD3, FGF10,
FGF23, FGR, FIBP, FIG4, FIS1, FKBP8, FKBP9, FKRP, FLOT1, FLYWCH1, FMNL1, FMO5, FMR1, FN1, FNIP1, FOS, FOSB, FOSL1, FOSL2, FSCN1, FTH1, FUCA1, FUCA2, FURIN, FXYD5,
FZR1, GAA, GAB3, GABARAP, GABARAPL1, GADD45A, GALNT12, GAPDH, GAPT, GAS2L1, GAS7, GATAD1, GBA1, GBP2, GBP4, GCA, GCHFR, GCNT1, GCNT2, GDE1, GDI1, GFPT1, GGH, GGT7, GIMAP1,
GINM1, GIPR, GLB1, GLIPR1, GLIPR2, GLMP, GLYAT, GMFG, GMIP, GNA12, GNA15, GNAI2, GNAS, GNB2, GNG10, GNG11, GNG2, GNPDA1, GNPTAB, GNPTG, GNS, GOLGA1, GOLGA2, GPC1, GPCPD1,
GPD2, GPNMB, GPR107, GPR108, GPR146, GPR160, GPR183, GPRC5C, GPSM3, GPX1, GPX3, GPX4, GPX7, GRIN2C, GRINA, GRN, GSN, GSTM3, GSTO1, GSTP1, GTF2IRD1, GTPBP2, GUSB, GYS1, H1-0,
H1-10, H1-2, H1-4, H2AC11, H2AC19, H2AC6, H2AX, H2BC11, H2BC12, H2BC21, H2BC4, H2BC5, H3-3B, H3C13, H4C15, H6PD, HACD4, HADHA, HADHB, HBEGF, HCK, HCLS1, HCST, HDHD3, HECA,
HERC6, HEXA, HEXB, HEXIM1, HFE, HHEX, HIF1A, HIPK3, HLA-B, HLA-C, HLA-E, HLX, HMG20B, HMGB2, HMGN3, HMOX1, HNMT, HNRNPC, HOOK2, HOXA1, HOXA10, HOXA3, HOXA5, HOXA7, HOXA9,
HPCAL1, HRC, HSD17B11, HSD17B14, HSD17B4, HSD3B7, HSP90B1, HSPA5, HTATIP2, IAH1, ICAM2, ICAM3, ID1, ID2, IDH1, IDH2, IDI1, IER2, IER3, IFI16, IFI30, IFI6, IFIT3, IFIT5, IFITM3,
IFNGR2, IGBP1, IKBKG, IL10RB, IL21R, IL4I1, IL4R, INSIG1, INSIG2, IQGAP1, IQSEC2, IRAK2, IRF1, IRF2BP2, IRF9, ITGA5, ITGAM, ITGAX, ITGB2, ITGB7, ITM2B, ITM2C, JAK1, JAKMIP2, JAZF1,
JKAMP, JMJD6, JPT1, JUN, JUND, KATNAL1, KCNE3, KCNH8, KCNK6, KCNN4, KCTD12, KDELR1, KDM3A, KDM4B, KDM4C, KDM6B, KHNYN, KIAA0319L, KIAA0513, KIF13A, KIF13B, KIR2DL4, KLF10, KLF11, KLF13,
KLF2, KLF4, KLF6, KLF7, KLHDC8B, KLHL2, KLHL30, KPNA2, KRABD4, KRT15, LAIR1, LAMC1, LAMP1, LAMP2, LAMTOR1, LAPTM4A, LAPTM5, LASP1, LDLR, LEPROT, LGALS1, LGALS3, LGALS3BP, LGALS8, LGALS9,
LILRA2, LILRA6, LILRB4, LIMD2, LIMK1, LIMS1, LITAF, LLGL2, LMAN2, LMBR1, LMBR1L, LMNA, LMO2, LMO4, LMO7, LOC102724428, LOC112694756, LONRF1, LOXL3, LPAR2, LPXN, LRMDA, LRP10, LRPAP1, LRRC25,
LRRFIP2, LY6G5B, LY6G6C, LY86, LY96, LZTS1, MADD, MAFB, MAFF, MAGED2, MAN1B1, MAN2B1, MAN2B2, MANBA, MAP1LC3B, MAP2K1, MAP3K2, MAP3K3, MAP3K5, MAP7D1, MAPK1IP1L, MAPK3, MAPK7, MAPRE2, MARCHF2,
MAST3, MBD6, MBOAT7, MCL1, MCRIP1, MCUB, MDK, MDM2, MED29, MEF2A, MEFV, MEIS3, METRNL, METTL9, MFSD11, MFSD6, MGAT4B, MGST1, MGST3, MICB, MIDN, MILR1, MITF, MKNK1, MKNK2,
MKRN1, MMP1, MMP2, MMP24, MMP24OS, MNMIP1, MNT, MOB1A, MOB3A, MOB3B, MOB4, MOSPD3, MOV10, MPIG6B, MRNIP, MROH1, MRPS6, MSMO1, MSRB2, MT1E, MT1F, MT1X, MTCH1, MTFR1L, MTMR11,
MTSS1, MVB12A, MVK, MVP, MX1, MXD1, MXD3, MXI1, MYADM, MYCBP2, MYDGF, MYL12A, MYL12B, MYL6, MYL6B, MYLIP, MYO15B, MYO1E, MYO1F, MYO1G, MYPOP, NAAA, NABP1, NAGK, NAMPT,
NAPSA, NAV1, NBR1, NCALD, NCAPG, NCEH1, NCF1, NCF2, NCF4, NCKAP1L, NCOA7, NCSTN, NDFIP2, NDRG1, NDUFA13, NDUFA2, NDUFAF3, NDUFB11, NDUFB5, NDUFC1, NDUFS8, NECAB3, NECAP2, NECTIN2, NEDD9,
NEU4, NFATC2IP, NFATC4, NFE2L2, NFIA, NFIL3, NFKBIA, NFKBIZ, NFYC, NHERF1, NHSL1, NHSL2, NIBAN2, NINJ1, NINJ2, NIPA1, NLRC4, NLRP1, NLRP3, NMI, NMUR1, NOMO2, NOP53, NPC2, NPHP3,
NPIPB12, NPIPB3, NPLOC4, NQO1, NR1D1, NR1D2, NR1H2, NR4A1, NR4A2, NR6A1, NRBP1, NRBP2, NREP, NRGN, NTAN1, NUCB1, NUDT22, NUSAP1, NYNRIN, OAZ1, OCRL, ORAI3, OS9, OSBPL11, OSER1,
OSTF1, OSTM1, P2RX1, P2RX4, P2RY1, P2RY6, P3H1, P4HA2, PACS1, PAF1, PAFAH1B2, PAPSS2, PARP10, PARP15, PARP9, PARVG, PBK, PBXIP1, PCDHB16, PCGF3, PCTP, PCYOX1L, PDE1B, PDE7A, PDIA3,
PDIA6, PDPK1, PDZD11, PEAK3, PECAM1, PELI2, PEX14, PFDN5, PFKFB3, PFKFB4, PFKP, PFN1, PGAM4, PGAP1, PGK1, PGLYRP4, PGM1, PGPEP1, PHF21A, PHGDH, PHKA2, PHLDA1, PHLDA2, PHTF1, PI15,
PIGP, PIGS, PIGT, PIKFYVE, PILRA, PIM2, PIP4P2, PITPNC1, PKM, PLA2G15, PLAUR, PLBD2, PLCB2, PLD3, PLEC, PLEKHA2, PLEKHA3, PLEKHG2, PLEKHH3, PLIN2, PLK2, PLK3, PLOD1, PLP2, PLPPR2,
PLXDC2, PLXNA3, PLXNB3, PML, PNKD, PNPLA2, PNPLA7, PNRC1, PODNL1, POLD4, POLR3GL, PPARD, PPARG, PPDPF, PPFIA4, PPFIBP1, PPIA, PPIB, PPM1M, PPP1R10, PPP1R11, PPP1R15A, PPP1R15B, PPP1R18, PPP1R2,
PPP1R3G, PPP2R5C, PPP3CA, PPY, PRAME, PRDX1, PRDX4, PRDX5, PREX1, PRICKLE3, PRKACB, PRKAG2, PRKAR2B, PRMT2IP, PROCA1, PRR13, PRRG4, PSMB10, PSMB4, PSMD4, PSME1, PTEN, PTGER4, PTGFRN, PTGS1,
PTGS2, PTMA, PTMS, PTPRC, PTTG1, PTTG1IP, PTX3, PXDN, PXMP2, PYCARD, QPCT, QPRT, QSOX1, R3HDM2, R3HDM4, RAB11FIP1, RAB13, RAB17, RAB1A, RAB1B, RAB24, RAB27B, RAB28, RAB2B, RAB33B,
RAB37, RAB3D, RAB43, RAC2, RALB, RAP1A, RAP2B, RAP2C, RAPH1, RARA, RARG, RASA4, RASA4B, RASAL3, RASGRP4, RASSF3, RASSF7, RASSF8, RBM3, REC8, REEP3, RELL1, RELT, RERE, RETREG2,
REX1BD, RFX8, RGL2, RGS19, RGS2, RHEB, RHOB, RHOC, RHOG, RHOU, RIN1, RIN2, RIN3, RIOK3, RIPK1, RIPOR2, RIPOR3, RMDN1, RNASE2, RNASE6, RNASEH1, RNASEH2A, RNASEK, RNASET2, RNF103,
RNF103-CHMP3, RNF11, RNF130, RNF138, RNF139, RNF149, RNF181, RNF19B, RNF220, RNF4, RNFT2, RNPEP, RNPEPL1, RPL12, RPL15, RPL19, RPL28, RPL32, RPL36A-HNRNPH2, RPL36AL, RPN2, RPS27L, RPS8, RRAGA, RRAS,
RRM2, RSRP1, RTF2, RTKN2, RTN3, RTN4, RUNX1, RYBP, S100A10, S100A11, S100A14, S100A4, S100A6, S100A8, S100A9, SAMD8, SAMD9, SAMD9L, SAMSN1, SAT2, SBDS, SBF2, SCAMP2, SCARB2, SCGB1D1,
SCOC, SCPEP1, SCUBE1, SDC4, SDCBP, SDF4, SECISBP2L, SEPTIN8, SERINC1, SERINC3, SERTAD1, SESN1, SEZ6L2, SFTPA2, SGK1, SGK3, SGMS1, SH2D3C, SH3BGRL, SH3BGRL3, SH3BP1, SH3GL1, SH3GLB1, SHISA5, SHKBP1,
SIAE, SIGIRR, SIGLEC11, SIRPA, SKA2, SKAP2, SLC10A3, SLC16A13, SLC16A3, SLC16A5, SLC25A24, SLC27A3, SLC2A1, SLC2A3, SLC35E2B, SLC35F6, SLC37A1, SLC37A2, SLC38A1, SLC38A10, SLC43A2, SLC44A1, SLC48A1, SLC4A2, SLC67A1,
SLC67A2, SLC6A6, SLC6A8, SLC71A1, SLC9D1, SLCO1B1, SLCO3A1, SLFN13, SLFN5, SLITRK4, SLPI, SMAP2, SMIM14, SMIM3, SMIM44, SMPD1, SMPDL3A, SMTN, SNX10, SNX11, SNX16, SNX21, SNX3, SNX32, SOCS3,
SORL1, SP100, SP8, SPAG4, SPARC, SPCS1, SPI1, SPINT1, SPNS1, SPON2, SPPL2A, SQOR, SQSTM1, SRD5A1, SREBF1, SRGN, SRSF5, SRXN1, SSBP2, SSBP3, SSC5D, SSH3, SSR2, ST3GAL1, ST3GAL5,
ST6GALNAC2, ST8SIA4, STARD4, STAT6, STING1, STK17B, STK24, STK4, STMN1, STMP1, STX11, STX12, STX4, STX5, STX6, STX7, STXBP2, STXBP3, SULT1C4, SUMF1, SUN2, SUSD1, SWI5, SWT1, SYAP1,
SYNJ1, SYNM, SYT17, SYVN1, TADA3, TAF7, TAGLN2, TALDO1, TANK, TAPBP, TBC1D17, TBC1D4, TBC1D8, TBCC, TBK1, TBXAS1, TCIRG1, TCN2, TENT5A, TES, TFE3, TGFB1, TGFBR2, TGM5, THBD,
THEMIS2, THOC7, TICAM1, TIMP1, TIMP2, TIPARP, TIPE1, TLE5, TLR4, TLR6, TLR8, TM7SF2, TM7SF3, TM9SF2, TMBIM4, TMBIM6, TMED4, TMED5, TMEM102, TMEM106A, TMEM107, TMEM123, TMEM127, TMEM154, TMEM176B,
TMEM179B, TMEM205, TMEM219, TMEM229B, TMEM230, TMEM245, TMEM255A, TMEM41B, TMEM50B, TMEM54, TMEM59, TMEM65, TMEM87B, TMEM91, TMEM94, TMF1, TMSB10, TMT1A, TMUB2, TNF, TNFAIP2, TNFRSF10B, TNFRSF14, TNFRSF1A, TNFSF10,
TNFSF12, TNFSF13, TNFSF13B, TNFSF9, TNIP1, TNIP2, TNNI2, TNNT1, TNS1, TOB1, TOM1L2, TOR2A, TP53I11, TP53I3, TP53INP1, TP53INP2, TP73, TPCN1, TPGS2, TPI1, TPM3, TPM4, TPSAB1, TPT1, TRA2A,
TRAF3IP2, TRAFD1, TRANK1, TRAPPC1, TRAPPC10, TRIB1, TRIM38, TRIM59, TRIM69, TRIM8, TRIOBP, TRIP10, TRIP4, TRIQK, TRNAU1AP, TRPM4, TRPV2, TSC22D3, TSC22D4, TSEN34, TSNAX, TSPAN14, TSPAN4, TSPYL2, TTLL3,
TUBA1A, TUBB2A, TUBB4A, TWF1, TWF2, TXLNB, TXNIP, TYROBP, UBA7, UBALD2, UBC, UBE2A, UBE2C, UBE2D2, UBE2E3, UBE2J1, UBE2Q1, UBE2R2, UBE2S, UBE2V1, UBL4A, UBTD1, UBXN1, UBXN6, UCHL1,
UCP2, UGT8, UNC93B1, USF1, USP11, USP3, VAMP2, VAMP3, VAPA, VCAN, VCF1, VEGFA, VEZF1, VGLL4, VIM, VIPAS39, VKORC1, VMP1, VPS11, VPS26C, VPS72, VSIG10, VSIG2, VSIR, VWA5A,
WAS, WASHC2A, WASHC2C, WBP1L, WBP2, WDR26, WDR37, WDTC1, WIPF2, WIPI1, WSB2, XAGE1A, YAP1, YIPF3, YPEL3, YPEL5, YWHAH, YWHAQ, YWHAZ, ZBTB1, ZBTB4, ZBTB7A, ZBTB7B, ZC3H11A, ZC3H6,
ZDHHC12, ZDHHC13, ZDHHC2, ZFAND3, ZFAND5, ZFAND6, ZFP36, ZFP36L1, ZFYVE1, ZFYVE16, ZFYVE19, ZFYVE28, ZMAT1, ZMYM2, ZMYND8, ZNF160, ZNF358, ZNF366, ZNF385A, ZNF394, ZNF395, ZNF414, ZNF467, ZNF513, ZNF687,
ZNF700, ZNF706, ZYX

Down-regulated or lower (1789):
SLC41A1, PDAP1, PHF20, KIAA1958, C1QBP, SNRNP40, RNF169, CHD4, CDC25A, TEX261, FMNL2, GPR180, HSPD1, ZBTB11, YRDC, FBN2, UTP14A, DDIT4, DDX49, DVL2, DDX51, ADAR, SLC19A1, CCDC66, METTL2B,
FANCB, KIF18A, TGFBRAP1, UHRF2, NCBP3, CCDC86, DOCK1, SLC25A21, QRSL1, NBPF1, DDX1, BIRC6, NOP10, NCS1, ABCC4, CHI3L1, IWS1, LRPPRC, ACTR5, KCNE5, MCCC2, NSD1, PAG1, BRCC3, RNASEH2B,
GOT2, STK39, EFTUD2, ENOPH1, SURF6, GARS1, TMA16, XRN2, FERMT1, AP5M1, BZW2, MCM10, RBM12B, PUM3, GTF2I, UBAP2L, TOPBP1, PDSS1, NUP98, POLD2, CNOT6, LCMT2, TOP1MT, CRBN, CENPE,
POLR1B, ILF2, POLR3H, ABHD17C, URB1, VAV3, NSD2, LYRM7, NOLC1, TCEAL4, FBL, GNPNAT1, BRD9, CRLS1, DDIAS, MYBBP1A, GINS4, AFG3L2, REL, FTO, EGFL7, EXOSC2, FASTKD2, TPP2, PRPF19,
PTPMT1, CSTF3, TBCK, RABEPK, KLHL18, SRFBP1, CPNE1, DNAJA3, ZNF331, IMPDH2, ZNF749, ATP8B2, RPL6, ATM, HERC2, NBPF14, MCM8, POLR1E, DDB1, MTDH, AARS2, TARDBP, SNX27, WDR7, MAPK14,
MAN2A2, RCC2, ASH1L, RBM25, SORD, STK35, DAZAP1, ARFGEF1, MLH3, ZMYND19, USP13, PMPCA, POU2F1, FAR1, ATAD3A, ZNF473, SCRIB, ALKBH8, MYO18A, HTD2, SON, SMIM13, GNL3, DNAJC9, DUS1L

Gene set: GSE199204,GSE211619 4 V 0 GLUTAMINE HUMAN
Study: GSE199204, GSE211619
